# GSE169571 0 V 4 DEXAMETHASONE MOUSE

Organism: Mus musculus
Source: Enrichr library RummaGEO DrugPerturbations 2025
Set type: genes differentially expressed after treatment with a drug or compound
Resource: https://rummageo.com/

Up-regulated or higher (68):
Myom2, Krt18, Itga9, Exoc4, Rnf32, Spag5, Obsl1, Wdr37, Cd28, Abcb7, Lnpk, Vps13a, Mrps31, Hoga1, Lrrcc1, Hsf2, Egf, Fgf12, Wipi1, Chodl, Lrp2bp, E2f2, Htr4, Cnrip1, Myoz3,
Myot, Pdk1, Idh3a, Dtna, Adamts20, Armh4, Fsd1l, Cpne2, Shisal1, Nin, Rps6kc1, Arhgef37, Yipf7, Grk2, Btbd1, Ndufs1, Blmh, Tceal7, Mlec, Klhl9, Usp28, Plekha2, Mfn1, Krt222, Bcap29,
Abcc5, Cap2, Il12rb2, Acot9, Tnfrsf19, Krt8, Btbd8, Arhgef6, Klhl7, App, Lsmem1, Tmc7, Hbegf, Prss23, Ccdc183, Sucla2, Sorl1, Entpd5

Down-regulated or lower (119):
- Abhd16a (abhydrolase domain containing 16A)
- Actn3 (actinin alpha 3)
- Amotl1 (angiomotin-like 1)
- Ankrd24 (ankyrin repeat domain 24)
- Ankrd44 (ankyrin repeat domain 44)
- Arhgap35 (Rho GTPase activating protein 35)
- Atmin (ATM interactor)
- Atn1 (atrophin 1)
- Axin1 (axin 1)
- Bmp8a (bone morphogenetic protein 8a)
- Bmpr1b (bone morphogenetic protein receptor, type 1B)
- Cacng7 (calcium channel, voltage-dependent, gamma subunit 7)
- Ccdc102a (coiled-coil domain containing 102A)
- Cdkn2c (cyclin dependent kinase inhibitor 2C)
- Cited4 (Cbp/p300-interacting transactivator, with Glu/Asp-rich carboxy-terminal domain, 4)
- Crlf2 (cytokine receptor-like factor 2)
- Cry1 (cryptochrome circadian regulator 1)
- Dicer1 (dicer 1, ribonuclease type III)
- Dipk1a (divergent protein kinase domain 1A)
- Dkk3 (dickkopf WNT signaling pathway inhibitor 3)
- Dpf1 (double PHD fingers 1)
- Dyrk1b (dual-specificity tyrosine phosphorylation regulated kinase 1b)
- E2f4 (E2F transcription factor 4)
- Edf1 (endothelial differentiation-related factor 1)
- Enox2 (ecto-NOX disulfide-thiol exchanger 2)
- Epb41l4b (erythrocyte membrane protein band 4.1 like 4b)
- Exosc1 (exosome component 1)
- Fam120a (family with sequence similarity 120, member A)
- Fermt2 (fermitin family member 2)
- Fth1 (ferritin heavy polypeptide 1)
- Fut7 (fucosyltransferase 7)
- Gadl1 (glutamate decarboxylase-like 1)
- Gdap1 (ganglioside-induced differentiation-associated-protein 1)
- Gdpd5 (glycerophosphodiester phosphodiesterase domain containing 5)
- Golm1 (golgi membrane protein 1)
- Gpatch4 (G patch domain containing 4)
- Gps2 (G protein pathway suppressor 2)
- Gpx3 (glutathione peroxidase 3)
- Grem2 (gremlin 2, DAN family BMP antagonist)
- Hsd17b7 (hydroxysteroid (17-beta) dehydrogenase 7)
- Htra1 (HtrA serine peptidase 1)
- Igfbp5 (insulin-like growth factor binding protein 5)
- Igfn1 (immunoglobulin-like and fibronectin type III domain containing 1)
- Itpr1 (inositol 1,4,5-trisphosphate receptor 1)
- Kcmf1 (potassium channel modulatory factor 1)
- Kcnf1 (potassium voltage-gated channel, subfamily F, member 1)
- Lbx1 (ladybird homeobox 1)
- Lingo3 (leucine rich repeat and Ig domain containing 3)
- Lmo4 (LIM domain only 4)
- Loxl1 (lysyl oxidase-like 1)
- Lsp1 (lymphocyte specific 1)
- Ltbr (lymphotoxin B receptor)
- Ly6g6d (lymphocyte antigen 6 family member G6D)
- Maco1 (macoilin 1)
- Maz (MYC-associated zinc finger protein (purine-binding transcription factor))
- Mbd2 (methyl-CpG binding domain protein 2)
- Mfap3l (microfibrillar-associated protein 3-like)
- Mpg (N-methylpurine-DNA glycosylase)
- Mrpl57 (mitochondrial ribosomal protein L57)
- Mtss2 (MTSS I-BAR domain containing 2)
- Musk (muscle, skeletal, receptor tyrosine kinase)
- Myl4 (myosin, light polypeptide 4)
- Myoc (myocilin)
- Myod1 (myogenic differentiation 1)
- Mypop (Myb-related transcription factor, partner of profilin)
- Net1 (neuroepithelial cell transforming gene 1)
- Neto2 (neuropilin (NRP) and tolloid (TLL)-like 2)
- Nfkbiz (nuclear factor of kappa light polypeptide gene enhancer in B cells inhibitor, zeta)
- Npnt (nephronectin)
- Pabir1 (PP2A A alpha (PPP2R1A) and B55A (PPP2R2A) interacting phosphatase regulator 1)
- Pfdn5 (prefoldin 5)
- Phf7 (PHD finger protein 7)
- Phospho1 (phosphatase, orphan 1)
- Piezo1 (piezo-type mechanosensitive ion channel component 1)
- Pkp2 (plakophilin 2)
- Pla2g7 (phospholipase A2, group VII (platelet-activating factor acetylhydrolase, plasma))
- Pld5 (phospholipase D family member 5)
- Plekhd1 (pleckstrin homology and coiled-coil domain containing D1)
- Plekho1 (pleckstrin homology domain containing O1)
- Pmepa1 (prostate transmembrane protein, androgen induced 1)
- Ppp1r14b (protein phosphatase 1, regulatory inhibitor subunit 14B)
- Psmd8 (proteasome (prosome, macropain) 26S subunit, non-ATPase, 8)
- Rhobtb2 (Rho-related BTB domain containing 2)
- Rln3 (relaxin 3)
- Rnf126 (ring finger protein 126)
- Rnf220 (ring finger protein 220)
- Rsad1 (radical S-adenosyl methionine domain containing 1)
- Slc25a30 (solute carrier family 25, member 30)
- Slc2a3 (solute carrier family 2 (facilitated glucose transporter), member 3)
- Slc31a2 (solute carrier family 31, member 2)
- Slc38a4 (solute carrier family 38, member 4)
- Smarcd3 (SWI/SNF related BAF chromatin remodeling complex subunit D3)
- Smim1 (small integral membrane protein 1)
- Snph (syntaphilin)
- Spns2 (SPNS lysolipid transporter 2, sphingosine-1-phosphate)
- Spred3 (sprouty-related EVH1 domain containing 3)
- Srf (serum response factor)
- Stab2 (stabilin 2)
- Syne1 (spectrin repeat containing, nuclear envelope 1)
- Tead4 (TEA domain family member 4)
- Tmem100 (transmembrane protein 100)
- Tmem192 (transmembrane protein 192)
- Tmem239 (transmembrane 239)
- Tpbgl (trophoblast glycoprotein-like)
- Tppp (tubulin polymerization promoting protein)
- Tpx2 (TPX2, microtubule-associated)
- Tuba8 (tubulin, alpha 8)
- Vldlr (very low density lipoprotein receptor)
- Vps72 (vacuolar protein sorting 72)
- Wls (wntless WNT ligand secretion mediator)
- Xrra1 (X-ray radiation resistance associated 1)
- Ybx3 (Y box protein 3)
- Zbed4 (zinc finger, BED type containing 4)
- Zbtb7b (zinc finger and BTB domain containing 7B)
- Zfp467 (zinc finger protein 467)
- Zfp574 (zinc finger protein 574)
- ZNF180
- ZNF358
- Zswim9 (zinc finger SWIM-type containing 9)

Study: GSE169571
